MAP3K1 OE human GSE3542 sample 192
Homo sapiens, Enrichr library Gene Perturbations from GEO

Study: GSE3542
Set type: genes differentially expressed after knockdown, knockout, mutation or overexpression of the named gene
Resource: http://www.ncbi.nlm.nih.gov/geo/

Up-regulated or higher (296):
ABCC3, ABCC4, ABCG1, ABCG2, ACSL1, ACSL3, ACTN1, ADGRL2, ADM, AGAP1, AGO2, AHR, AKR1B10, AKR1C2, AKR1C3, AKT1, ALDH1A3, ALDH3A1, ALDH4A1, ALDH6A1, ANGPTL4, ANOS1, ANXA11, APLP2, APOD,
AQP3, AREL1, ARHGDIA, ARHGDIB, ARL4C, ARPC1A, ARPC1B, ASF1B, ASPH, ATP2A3, ATP6V0E2, ATXN1, B3GNT3, BACE2, BCAM, BCL3, BLOC1S5, BMP7, C1orf115, CACNA1H, CADPS2, CALM3, CALR, CAMK2N1, CAPN1,
CAPN2, CAPN5, CAST, CCND3, CCNJL, CD151, CDC42BPB, CDKN3, CEACAM5, CEACAM6, CEMIP, CHKA, CHST11, CKAP4, CLDN4, CLDN9, CLMN, COL5A2, CORO1A, COTL1, CRAT, CREB3L2, CRELD2, CRLF1, CSGALNACT1,
CST3, CUEDC1, CXADR, CXCR4, CYP1A1, CYP1B1, CYP51A1, DBNDD1, DBNDD2, DDA1, DIAPH1, DUSP4, DUSP6, EDN1, EFHD2, EGLN3, EHBP1L1, EIF2B2, ENC1, ENO2, EPAS1, EPHA2, EPHX1, ERBB4, ERO1A,
F2RL1, FADS1, FADS2, FDX1, FERMT2, FGB, FGFR3, FLRT3, FLVCR2, FOSL1, FTH1, FXYD3, G6PD, GABBR2, GALNT10, GALNT12, GCNT1, GDF15, GLUD1, GLUD2, GNB2, GNE, GOLM1, GPRC5A, GPX2,
GPX3, GRAMD2B, GSN, GUCY1B1, HIF1A, HJURP, HOPX, HRAS, HSD17B12, HTRA1, IGF2BP2, IGFBP4, IL4R, INAVA, ITGB4, KCNN4, KDELR1, KLF4, KRT81, L1CAM, LAD1, LAMA5, LAMC1, LGALS3, LGALSL,
LHFPL6, LIMCH1, LMBRD1, LOC100509764, LOXL1, LRP10, LRP5, LRP8, LSR, LY6E, LYPD3, MALL, MAN1A1, MAOA, MAP3K9, MARCKS, MCM4, MEF2C, METRN, MGLL, MPZL2, MUC1, MUC5B, MXRA7, MYO18A,
MYO1D, NAMPT, NDRG1, NEDD9, NME4, NPC2, NQO1, NSMF, NT5C2, NT5DC2, OAT, OPN3, OTULINL, PACS1, PACSIN3, PAPSS2, PARM1, PBX3, PDK4, PEG10, PGAP6, PGD, PHLDA1, PKIA, PKM,
PLPP1, PLPP2, POR, PP14571, PPARG, PPL, PPP1R13B, PRKCH, PRPS1, PSEN1, PTGER4, PTK7, PTOV1, PTPRE, PTPRU, PXN, PYGB, QKI, QSOX1, RAB15, RAB5C, RAB8B, RAI14, RAI2, RBMS1,
RDX, RFTN1, RGS16, RHOQ, RND3, RNF208, S100A6, S100P, SASH1, SCAMP4, SCCPDH, SCD, SDCBP, SGCE, SGPP1, SH3GLB2, SIVA1, SIX2, SLC12A2, SLC25A1, SLC2A10, SLC2A6, SLC52A2, SLC7A11, SLC9A6,
SLCO4A1, SOAT1, SORL1, SPAG1, SPHK1, SPRY4, SPTBN2, ST3GAL1, ST3GAL5, ST6GALNAC2, STRN4, TALDO1, TBX3, TES, TGFB1I1, TGFBI, THEM6, TIMP1, TIMP2, TIMP3, TM7SF2, TMEM106C, TMEM109, TMEM132A, TMPRSS4,
TNFRSF11B, TNFRSF21, TNS3, TRIM16, TTC9, TUBB3, TXNRD1, UGDH, ULBP2, UPK1A, UPK2, UPK3B, VASP, VGLL1, VTI1B, WBP2, WNT11, ZFTA, ZFYVE21, ZNF185, ZYX

Down-regulated or lower (304):
ABAT ABCA12 ACKR3 ACTR6 ADAR ADIPOR2 AGL AIRIM AK4 AMIGO2 ANXA9 AOPEP APBB2 ARHGAP29 ARL6IP5 ARMCX1 ARMCX3 ARMCX5 ARMCX6 ASCL1 ASS1 ATF1 ATF3 ATP5F1A ATP5IF1
ATP8B1 AUTS2 BBX BCAS2 BCL2 BLNK BMERB1 BMI1 BST2 BUB1B C2CD5 CA12 CALB2 CALCR CAP2 CASP8 CBR4 CCN5 CD59 CDV3 CELSR2 CEMIP2 CETN3 CHN1 COL9A3
COMMD8 CRYBG1 CSRP1 CSTA CSTF1 CTNNB1 CYP26B1 DCAF6 DDX60 DEGS1 DENND1B DENND2D DHX40 DLEU2 DYNLT3 EFEMP1 EGR3 EIF2AK2 EIF2S3 ELAPOR1 ELOVL2 ELOVL6 EOGT EPM2AIP1 ERI2
EVL FABP5 FAM216A FASTKD1 FCMR FHL2 FKTN FTO GDAP1 GFRA1 GHR GNL2 GOLPH3L GPC5 GPER1 GREB1 GSTM3 GTF2E1 H1-2 H2AC11 H2AC18 H2AC25 H2AC6 H2AC8 H2BC10
H2BC12 H2BC12L H2BC21 H2BC5 H2BC6 H2BC7 H2BC8 H2BC9 H3C10 H4C11 HERC2P9 HERC6 HIRA HLA-DRB5 HLTF HMGN4 HNRNPH2 HSPA13 HSPA4L HSPB8 IARS1 ID2 IFI27 IFI30 IFI35
IFI44 IFI44L IFI6 IFIH1 IFIT1 IFIT3 IFIT5 IFITM1 IFITM3 IFT57 IGSF3 INPP4B INPP5F INSIG2 IRF7 IRF9 ISG15 ITGB3BP ITPRID2 JAK2 JMJD1C KCNK15 KCTD3 KIF5C LDOC1
LIN7C LINC00623 LPGAT1 LRIG1 LSM7 LTN1 MAFB MANEA MARF1 MGP MINPP1 MOCOS MOCS2 MPDZ MSMB MSRB2 MT1X MT2A MTCL1 MTIF2 MYB MYBL1 MYC MYLK NARS1
NBN NDUFAF1 NHERF1 NMRK1 NOL8 NPY1R NRAS NREP NRIP1 NUAK2 NUPR1 OAS1 OAS2 OAS3 OASL OXSM PARP12 PCMTD2 PCP4 PDCD4 PDZK1 PGM1 PGR PLBD1 PLSCR1
PMS1 POLI PON2 PRELID3B PRKAR2B PRMT3 PRPF38B PSME2 PSMG1 PSPH PTBP2 PTER QPRT RAP1A RAP2C RASGRP1 RBBP8 RBM15 RCBTB1 REPIN1 RHOBTB3 RIGI RMC1 RMND1 RNF43
RNFT1 RPL15 RPRD1A RPS25 RRN3 RSBN1 SACS SAMD9 SAMHD1 SERPINA3 SETMAR SGCG SGK3 SH3BGRL SHTN1 SIAH2 SIDT1 SIKE1 SKIC3 SLC16A6 SLC25A24 SLC26A2 SLC35A5 SLC39A6 SLC6A14
SLC7A2 SMAD7 SMPDL3A SNX10 SOX3 SP110 SP3 SPANXB1 SSB STAT1 STC1 STC2 STK26 STXBP3 SYCP2 TAF2 TAP1 TBC1D9 TCN1 TDRD7 TENM3 THAP9-AS1 THBS1 TIA1 TM4SF1
TMEM164 TMSB10 TOP2B TPD52L1 TRIM33 UBA3 UBA5 UBE2E1 UBE2L6 UBL3 UBP1 UQCR11 USP16 USP18 UTP14A VANGL1 VPS4B WIPF1 XK XPOT ZBTB10 ZBTB11 ZNF107 ZNF140 ZNF146
ZNF239 ZNF652 ZNF84 ZNF91
